Gene list: Genes Up-Regulated In Migrating Neuroblasts Of R6/2 Vs WT PMID32681824
Species: Homo sapiens
Database: Enrichr library HDSigDB Human 2021
Study: PMID:32681824
Set type: gene signatures collected for Huntington's disease research
Resource: https://www.hdinhd.org/

Genes (29):
HSPA8, ADARB2, LRP1B, MAGI2, PCDH9, CACNA1C, MGAT4C, MID1, LSAMP, SGCZ, GRIA2, PBX3, IL1RAPL1, MSRA, FOXP2, PTPRD, NLGN1, DLG2, ROBO1, KCNIP4, TTR, LRRC4C, NRG3, KALRN, TENM4,
UBC, NRXN3, UBB, TENM2
